# LJP005 HA1E 24H-vemurafenib-10

Organism: Homo sapiens
Source: Enrichr library LINCS L1000 Chem Pert
Set type: genes differentially expressed after treatment with a drug or compound
Resource: https://clue.io/

Up-regulated or higher (42):
ACTA2, ACTG2, ALDH6A1, ANK3, ASNS, ATF4, CBS, CCPG1, COL3A1, CTH, DDIT4, DMD, EIF5A, FBP1, FGFR2, FRY, GABRP, GDF15, GFOD1, IL2RG, LGALS3, LIMCH1, MGP, MTHFD2, MYBPC1,
NIBAN1, NQO1, PCK2, PHGDH, PMAIP1, PROM1, PSAT1, PTN, SLC1A4, SLC7A11, STAT5B, STC2, STON1, TNNC1, VDAC1, WARS1, WFDC1

Down-regulated or lower (56):
AHNAK2 GLIPR1 ACAT2 DHCR24 ASPH S100A8 CYP51A1 ITGB1BP1 IER3 SCD H2BC12 TGFBI S100A10 CD24 VCAN LIPG CA12 FDFT1 CA2 SLC16A3 NDRG1 S100A9 MAPK13 H2BC12L TGFBR2
PHLDA2 S100A7 HBD KRT10 LDLR TUBA4A HMGCS1 TUBB2A DHCR7 FDPS FAM3C SERPINE2 TM4SF1 NRIP1 DUSP1 LRIG1 PDGFC BNIP3 CXCL14 MALL SQLE CXCL1 MSMO1 TGM2 LEF1
MAP7 TFPI2 IDI1 P4HA2 INSIG1 MVP
